Organism: Homo sapiens
Source: Enrichr library RNAseq Automatic GEO Signatures Human
Set type: genes differentially expressed between conditions of a GEO RNA-seq study

Up-regulated or higher (250):
ABHD17A, ABO, AC004893.10, AC009299.4, AC010287.1, AC010970.2, AC092881.1, AC093838.4, ACAA1, ACAD11, ACADVL, ADAM15, ADAMTS1, ADGRF1, AKAP17A, AL353898.1, ALDH6A1, ALDH7A1, ANKRD30BL, AP1G2, ARFGAP2, ARGFXP2, ARL9, ASPA, ATP6V1C2,
AURKAP1, B2M, BEST1, BRD9, C12orf57, C20orf144, CACNA1A, CALM2P2, CARNS1, CATSPERH, CCDC144BP, CCNB1IP1, CCNL1, CCNL2, CDK5RAP3, CENATAC, CFAP69, CLK3, COL16A1, COL6A1, COX6A1, COX7A2, COX8A, COXFA4, CPLX1,
CRACR2B, CRLF1, CSAD, CSPG4P12, CTD-2083E4.5, CXXC1, DDOST, E4F1, ECHDC2, EEF1A1, EEF1G, EEF2, EID3, EIF4A2, EXOC3L4, FAR2P1, FBXW4P1, FSIP1, FTH1, FTH1P24, G6PC3, GALNT6, GLIPR1, GLYATL1P2, GOLGA8A,
GOLGA8B, GTF2IP20, GUK1, HCAR1, HIF3A, HLA-DQA1, HLA-V, HNRNPA3P9, HNRNPH1, IGFBP7, IGSF6, IQGAP3, IRAK1BP1, JSRP1, KIFC2, KIR3DX1, KLRD1, KRT18P7, LHFPL5, LRRC4, LTBP3, MAB21L2, MAMDC4, MAPK8IP3, MARK2P8,
MLPH, MT-ATP6, MT-ATP8, MT-CO1, MT-CO2, MT-CO3, MT-CYB, MT-ND1, MT-ND2, MT-ND3, MT-ND4, MT-ND4L, MT2A, MTATP6P1, MTND1P9, MTRNR2L1, MTRNR2L12, MYO15B, MZF1, NDUFA13, NNAT, NPDC1, NPIPA1, NPIPB4, NUBP2,
OR7D2, P4HTM, PABPC1, PABPC1L, PANK4, PBOV1, PCDHA4, PCK2, PDE11A, PDE6A, PFN1P2, PHGDH, PHPT1, PIEZO1, PILRB, PKD1P1, PLA2G6, PLEKHD1, PNKP, POLR2J3, PRDX3P1, PRR34, PZP2P, RABGGTB, RACK1,
RBM14-RBM4, RBM15, RNF138P1, RP11-1212A22.1, RP11-188C12.2, RP11-206L10.2, RP11-30L15.4, RP11-326C3.16, RP11-378J18.6, RP11-386M24.5, RP11-430C7.2, RP11-437B10.1, RP11-475I24.7, RP11-503N18.5, RP11-536L3.4, RP11-848G14.5, RP11-950K24.2, RP13-15M17.1, RP3-468K18.6, RPL10, RPL10A, RPL12, RPL13A, RPL18, RPL18A,
RPL27A, RPL28, RPL29, RPL29P14, RPL3, RPL30, RPL32, RPL34, RPL35A, RPL37, RPL38, RPL39, RPL41, RPL7A, RPLP0, RPS10-NUDT3, RPS11, RPS12, RPS14, RPS15, RPS15A, RPS16, RPS16P5, RPS18, RPS19,
RPS20, RPS21, RPS25, RPS28P7, RPS29, RPS3, RPS4Y1, RPS5, RPS7, RPS9, RRN3P1, S100P, SCNN1D, SH3GLB2, SHMT2, SLC22A20P, SLC25A29, SLC25A6, SLC9D1, SLED1, SNHG32, SNURF, SNX32, SPATA20, SSR4,
STAG3L5P, SULT1B1, SYT10, TBC1D10C, THBS3, TMC4, TMPPE, TNRC18P1, TRIM11, TRIM72, TTLL3, TUBGCP6, TYRO3P, U2AF1, UBA52, UQCRQ, VCPKMT, WASH5P, WASH6P, ZC3H12A, ZFAND2A, ZMAT1, ZNF460, ZNF548, ZNF8-ERVK3-1

Down-regulated or lower (250):
ADNP AFF1 AGO2 AHCTF1 ANKRD17 ANKRD40 ANKRD50 ARHGAP5 ARID2 ARL5B ASB7 ASXL2 AURKA BARD1 BAZ1A BCL2L11 BPTF BTG1 C1orf116 C1orf74 C21orf91 C6orf47 CAMSAP2 CCDC117 CCDC121
CCNE2 CDC27 CDC42EP4 CDCA2 CDK13 CEBPA CEP295 CHAC1 CHSY1 CITED2 CLDN4 CNOT6L COA7 CREB1 CSNK1G1 CTTNBP2NL DCP1A DDI2 DDX3X DENND6A DIDO1 DIPK2A DNAAF2 DNAJB1 DSTYK
DTL DUSP16 DYRK2 EFNB2 EIF1B ELF1 ELK4 ERBIN ESCO1 EXO1 FADD FAM111B FAM217B FAM43A FAM53C FBXO28 FOSL2 FOXJ2 FOXN3 FRAT2 FRS2 FZD1 FZD5 GCNT1 GID4
GIGYF2 GOLPH3 GOLPH3L GOPC GPBP1 GSK3B GTF2A1 GTF2E1 HOMEZ HPS6 IER2 IFFO2 IFT70B IGIP IL6R INTS5 IP6K1 IREB2 IRF2BP2 JMY KAT14 KDM2A KDM5B KIAA1217 KIF21A
KLF3 KLHL28 KRCC1 LATS1 LCMT2 LEMD3 LENG9 LEO1 LIN9 LRIF1 LRRC8B LSM11 LYSMD3 MAFB MAP2K4 MAP3K2 MARCHF7 MASTL MAT2A MCM10 MED13 MEPCE METTL18 MRTFB MSL1
MTF1 MTNAP1 MTUS1 NAA30 NAPEPLD NCOA2 NCOA5 NDC80 NET1 NFE2L2 NIPBL NKX3-1 NR2F2 NRARP NSD1 NSRP1 NUFIP2 NUP153 OSGIN2 OTUD7B PABIR1 PAFAH1B1 PEX12 PIK3R1 PIK3R3
PIP5K1A PLK2 PLPP6 PMAIP1 PNRC1 PNRC2 PPM1H PPP1R10 PPP1R3B PPP1R3D PRKD1 PRR14L PRR15L PTAR1 PUM2 PURA PYM1 RAB11FIP2 RAB23 RAB30 RBBP6 RHOU RMI1 RNMT RP11-1415C14.3
RSF1 RTL6 RUMY1 RUMY4 RYBP SEC24B SENP2 SESN1 SIAH2 SIRT1 SIX4 SLC16A14 SLC19A2 SLC30A4 SLC38A2 SLITRK3 SLITRK6 SMCR8 SMG8 SOWAHB SOWAHC SOX4 SP1 ST3GAL1 STC2
TAOK1 TASOR2 TBK1 TFAP2C TGS1 THAP5 TIGD2 TJP1 TMEM170B TNRC6A TNRC6B TOB2 TP53INP1 TRIM26 TRIM68 TRMT1L TSC22D1 TSC22D3 TXLNA UBAP1 UBC UBXN7 USP37 WAPL WASL
WDCP WDR82 WDR89 ZBED8 ZC3H13 ZC3H4 ZCCHC24 ZFC3H1 ZFP36L1 ZFP62 ZNF107 ZNF146 ZNF148 ZNF254 ZNF260 ZNF322 ZNF367 ZNF609 ZNF616 ZNF623 ZNF646 ZNF740 ZNF92 ZRANB1 ZZZ3

Set: O-Glcnac Transferase Renders Cdk9 GSE116778 1
Study: GSE116778
